CRCGN015_MCF10A.WT.HP_24H:M22
Homo sapiens, Harmonizome dataset Carcinogenome Chemical Perturbation Carcinogenicity Signatures

4-nitropyrene 101.93 um perturbation at 24 h in MCF10A.WT.HP (Carcinogenome)

Set type: small molecule perturbation
Association: gene-small molecule perturbation associations by differential expression of gene following small molecule perturbation
Measurement: gene expression by L1000 assay

Increased expression (128):
WIF1, CDPF1, SESN1, RGS2, GPER1, INPP1, DDB2, FDXR, LRP10, GRN, DUSP14, DNAJB2, AEN, COQ8A, POLD4, SMAD3, RPS27L, FPGS, BAX, TRIAP1, STIMATE, MICALL1, GNAI1, SKIC2, DYRK3,
ABHD4, SNAP25, PTGS2, CCDC90B, FHL2, MEF2C, RALGDS, PSMB8, TERF2IP, IFI30, NDUFC1, EMC6, TIGAR, PDGFA, P4HA2, TRIM22, CASP7, DERA, CCP110, TIMM22, P4HTM, PRAF2, ATP4A, HBA1, NOSIP,
BTG2, NLRX1, AAMDC, NGRN, ECI2, TCEA2, ST6GALNAC2, NISCH, PLK2, EPHA2, DNAJC4, LAGE3, B4GAT1, TNFRSF10B, MRPL33, XPC, ZBTB32, ANKRA2, ELP5, PNPO, GALE, ISCU, PHLDA3, OAS3, RABGGTA,
CEMIP2, ZNF79, MYOT, PCNA, SMG8, COA4, RAP1GAP2, RAB11FIP2, MDM2, NEFL, PARP3, RUNDC3B, ZMAT3, TUSC2, ERCC3, MINDY1, ZMIZ1, HMOX1, TDRD7, TRIM21, NDUFB1, SCAMP2, NME5, GSAP, PRKX,
PPME1, MYL5, ABHD14A, TBX2, NINJ1, IFI35, SCAND1, ETNPPL, MICA, ITPRID2, CCDC92, ZNF226, GSTZ1, SLC25A4, MPPE1, GAMT, NDUFA7, PLK3, CX3CR1, RWDD2B, RTP4, IL21R, HCFC2, BLCAP, FBXO2,
SPATA20, IFIT5, IFIT3

Decreased expression (80):
MSRA, PSRC1, INPP4B, UBE2C, MSMO1, ANXA2, LBR, DDIT4, VPS28, THAP11, TOP2A, SSBP2, ELOVL6, ANO10, ARFGEF1, CRTAP, EPHB2, CASK, BID, SLC24A3, SMARCC1, TMEM109, PTK2, MCM3, INSIG1,
TRIM24, ANKS1A, KIF15, SLC35F2, COL4A1, MAPK13, CCNB2, CHMP4B, RPIA, PIK3C2B, HSD17B11, CDC25B, ATF6, CDC20, ASCC3, TCTA, EPB41L2, PDGFC, COG7, NCAPD2, LANCL2, MNAT1, APBB2, ANKRD28, NTHL1,
CADPS2, MGA, RSU1, MSH2, HILPDA, OIP5, MAP3K4, AURKA, SETD3, PHKB, RBM6, CNN3, RAB5B, PLK1, NFIL3, FBLN5, PRKDC, NUSAP1, GPD1L, GRB10, AFAP1, ACAP2, PFKFB3, SEC61G, GSTM5,
LPGAT1, KIF11, CLEC5A, ERG, TBL1XR1
